# RCL1

Organism: Homo sapiens
Source: CM4AI KOLF21J CRISPRi Gene Perturbation Atlas, Harmonizome

Up-regulated genes (446):
TNC, CDH24, CD83, GSG1L, SMG8, FRRS1L, CYBA, PBXIP1, CD40, PAN3, C5AR1, IFIT2, ADCK5, WNK1, LAMP5, BTN3A1, RIPOR1, STC1, NOS1, WDR55, RAI1, ADGRE3, JAM2, ZNF888, TGFBR3L,
FRS3, SLC16A13, MTARC2, CSNK2A2, RAPSN, NCOA1, SAMD11, MOGAT1, UCK1, HSD17B6, ZNF723, FAM163B, COXFA4L2, LCLAT1, HPCAL1, ZNF415, CDH9, SELENOI, PRKG2, B4GALT7, DVL1, IGSF5, RADX, KCNK10, ZKSCAN4,
RASGRF1, DDIT4L, TMEM154, AP5B1, PHETA2, TMEM238L, LYST, LYRM7, XG, MN1, SKIC2, TM6SF2, EXD1, PXDNL, IL23A, ZNF674, SFRP5, MLPH, RIPOR3, GLYATL2, ADGRA2, SLC1A2, ALDOA, HLA-DPB1, JADE1,
PLAUR, BTBD17, ZIC5, SUSD5, GRPR, LRMDA, KIF9, TMPRSS11D, ZBED8L, NFE2L3, SAP30, EGFL6, CORIN, PIK3CD, EHMT2, CRPPA, MRPL28, ADCY4, DOK1, TMEM17, COL7A1, RBBP9, SLC46A2, SNX15, CMPK2,
RPRML, ARHGEF17, NOL3, SPTB, AGBL4, KHNYN, ASXL3, TRIM28, TMEM123, FAT3, AURKC, POU6F1, GM2A, SPN, TMEM230, EPN2, H1-8, PHKA1, ANAPC2, KCNA6, HAUS7, NME9, UNC80, SRR, LBR,
CDC42EP5, ARHGAP45, GRK4, OR10AG1, ZNF485, PARS2, CDON, SLC38A9, MASP1, DEGS2, C21orf91, CMYA5, BCL3, ODF2L, SLC26A6, MS4A15, TRPV2, SPMIP5, GARIN5A, FOXJ1, PITPNM3, MOK, AP5S1, PCDHA5, CBX6,
CRISPLD2, IFI30, KCND1, PRCD, GABRG2, GOLPH3, DPYD, MMAA, ACE, CCL2, ANO9, COLQ, DKK3, MYLK3, ZNF268, CACNG6, MGAT5B, ECE2, AVPI1, TTLL10, DNM1L, HES2, STOML1, SPNS2, ZC3H6,
NACAD, NHERF2, USO1, SHISAL1, NOX3, EVA1B, NLRP12, CHRDL2, IGF1, UAP1L1, FILIP1, SPRY3, TMEM61, PRMT3, VPS37D, STKLD1, AKR7L, GRIP2, CFAP221, SLC16A9, DENND6B, CLDN22, ZMYND15, FCGBP, MATCAP2,
GPR157, HS1BP3, TPRA1, DISP3, NR4A1, RRP7A, CPEB2, KCNJ14, MAMSTR, FXYD2, HUS1B, TMEM213, DNAJC4, PRMT8, HAPLN4, GPKOW, ATOSB, TMEM86A, ZNF487, KCNQ4, SOCS3, OVCH2, ANGPT4, TBPL2, MID2,
PARP8, SLC29A4, NR2E3, ELFN1, CA9, MME, SIGLECL1, LGMN, NDN, KLHL11, TMEM208, GPR135, MPP3, MYD88, NFATC2, DOC2B, SRPK1, HNRNPU, ZNF624, PDIK1L, MROH6, NSUN6, GLP1R, ZSCAN22, SLCO1C1,
NELL1, CFAP57, ZNF391, DERPC, HCN3, ITGA11, PYGM, DEFB134, MYLK4, RSPH10B, CENPVL3, CLCNKA, GID8, ADORA2B, ORAI3, PIGO, SPDYE10, SLC5A10, GPR155, PPM1N, C22orf42, ZNF778, TEDC1, AASS, CSPG5,
SLC31A2, IFI35, LMCD1, CYP3A43, CCDC62, GPANK1, MAP1LC3B2, GPR162, LNX1, SOX3, ACIN1, P4HA2, WLS, PTGER2, ZNF599, TINF2, PLAC9, KLHL5, REPS2, PDE3B, SDF4, HNRNPA3, TMEM63B, ARHGAP27, ZNF165,
SMIM45, RHOG, BATF3, KANK3, NOMO2, ST3GAL5, GREB1, PMF1, PARP9, LZTFL1, CUL7, VPS37B, EOGT, LMNTD1, SIGLEC10, ZNF536, C19orf33, MSH4, ANG, TIGD2, COL28A1, ZBTB7B, NPTX2, RHD, OMG,
GMPR, RP1L1, TMEM200B, FERRY3, ABCB9, CFAP210, SMTNL1, RGS8, CLDN5, STAMBPL1, OLIG1, IL4I1, PIP5KL1, TRPC7, PCDHB16, GRK7, CCDC187, CA7, OR52A1, TLE3, ARL4D, GPD1L, GALT, KY, PCGF1,
FAM149B1, SP8, HEMK2, PRICKLE4, MYO1H, PPM1J, SIGIRR, CACNA1B, GADD45GIP1, LDLRAD2, FAM171A2, BOC, ATP8B4, SH2B2, PTCHD4, AKR7A3, CDKL5, NOS2, FSTL3, SLC22A25, C19orf47, FLYWCH1, RNF128, MARCHF9, THEMIS2,
RP2, NPIPB11, PPP1R3E, MSI1, THNSL1, RPUSD1, PNMA8A, FAM229B, OR2A7, ATOH7, INSYN2B, FCRL5, CRYBA1, TEF, ZNF284, SLC47A2, TCP11L2, MAPT, GRK5, FKBP6, NXNL2, HNRNPH2, PRH1-TAS2R14, FUT2, INTS6L,
NRBP2, ZMAT5, DNAI2, HEPH, ELAVL3, ENPEP, KCTD6, DOC2A, LAMA3, GTF2IRD2B, SARDH, DNAH7, MTCH2, MYBL1, ZNF570, SPINK14, RBP2, SPATA32, SPATA18, TM4SF1, ABCA4, ZKSCAN2, BHLHE41, TDRD12, RLIM,
ARHGAP25, TEX264, TMEM179, SPEF2, UST, EXOSC7, CEP162, CCDC13, ZNF600, SMARCD3, PABPC5, GNRH1, CNRIP1, C4orf33, KIF4A, KRTDAP, SMIM3, GPC1, FAM209B, WDR72, HRH4
